Set: CRCGN011_HEPG2_24H:O04
Species: Homo sapiens
Database: Harmonizome dataset Carcinogenome Chemical Perturbation Carcinogenicity Signatures
Description: geldanamycin 2.5 um perturbation at 24 h in HEPG2 (Carcinogenome)
Set type: small molecule perturbation
Association: gene-small molecule perturbation associations by differential expression of gene following small molecule perturbation
Measurement: gene expression by L1000 assay

Increased expression (1000):
LCN2, P4HA2, HSPA1A, RRS1, CDPF1, DUSP14, HSPB1, CDK7, CEBPZ, UBE2L6, H2BC21, NMU, ATP11B, PRKCD, GPATCH8, FBXO7, MEST, PHKG2, CYTH1, DNM1L, TLR3, ETS1, PTK2, DHRS7, FRS2,
RASAL2, CIRSR, TWF2, EPN3, ARL4C, STYK1, ABL1, MYO10, TENT4A, RCE1, ASB7, HMGCR, TNIP1, MS4A12, LOC122526780, BNIP3L, TAPT1, CGRRF1, PPP1R13B, INSL5, DOCK3, SACM1L, FAM20B, ZNF394, TIMP2,
ARMCX4, FOXO4, TBC1D22B, DHX8, HMGCS1, PPM1A, BEST2, CNNM4, MYEF2, TPD52L2, VEZT, YPEL5, BIRC2, ZDHHC7, FOXD2, KCNA4, MACO1, FBXO11, NR3C1, USP3, VAV3, TRAPPC6A, RAB11FIP2, TWSG1, TESK1,
H1-5, PSMD9, HOXA2, OSER1, BCO1, MS4A2, ZNF362, CBLL1, ZNF16, UBQLN2, CACNA2D1, IFNAR1, FASTKD5, PRKRIP1, NDUFA5, NCOA3, PRRG4, JPH2, H2BC14, TNFSF18, ANO2, IL2, WASF3, MMP2, RGS10,
IL3, PCDH7, ATP2C1, AP4E1, SPAG7, TERF2IP, MAGIX, LMTK2, PDLIM1, PRDX5, OPRK1, PDE6H, ZNF675, MCHR1, LAP3, DNMT3A, BCL2L11, FOXB1, PAQR5, SRC, RAI14, BAG3, PHKA1, CTNND1, DERL1,
N4BP3, SLC35F5, HABP2, NIPAL3, EED, OGA, SMG1, ATG16L1, TREM2, GJD3, CABP2, PTGS1, AQP8, KAT6A, TAF13, SYF2, PIK3CA, INHA, LINC02854, TRPV6, PTPRS, TMEM35A, PKD2L2, MSRA, ZNG1A,
LSP1, GPR50, PLP2, GNGT1, ARFGEF1, NRDE2, P3H2, CEACAM7, B3GALT5, NCK2, RSF1, POLR1D, SEMA3E, GNRH1, KIAA0408, TNF, MTRF1L, H2BC17, PPP2R5E, STIM1, CYSLTR1, VN1R1, TM9SF2, B3GALT1, ABHD4,
GHR, GPR162, SPIN2A, CDC40, POU6F2, KIRREL1, FLT4, TSC22D3, MYO1D, PMM2, MBTD1, DSTYK, POU1F1, BCL9, GOLT1B, TMEM265, SCAI, HBP1, ACVRL1, TMLHE, SUV39H2, RGCC, HHLA2, RNF125, IBSP,
RIC8A, PTMS, ETV3, NR1H2, ZFHX3, TEF, ZNF711, METTL16, ZNF629, CD177, HDAC5, ACOXL, ZKSCAN8, USH2A, CUL2, NEU2, SETD2, PYY, BRSK2, TAS2R7, PTTG2, CCDC144A, IL17F, MEAK7, P2RX2,
EFCAB14, GTF3C3, PBOV1, IL10RB, MTCH1, ZNF214, GUCA2B, PAK4, LRRTM4, CASS4, TM9SF3, MPZL1, GRIA1, PLCH1, TMEM156, RPE65, GNRHR, LBR, IFRD1, GDPD5, SOX2, TBC1D15, FABP2, CHD7, MKRN1,
SNIP1, PPFIA3, SESN1, TRAM1, GABARAPL1, HCN4, DCSTAMP, SNX7, KAT6B, DENND4C, VHL, IL5, PPP2R5A, KCNAB3, SLC35A3, SERINC1, NDEL1, ORC4, STK10, MAP3K7CL, NRXN3, PYDC1, FBXW11, CHERP, CCDC28A,
CAPN11, F11R, NTN1, IL21R, NHERF2, RBMS2, DCAF13, PPARD, SNPH, TEX15, GPR85, GNB5, ATG14, TGFB3, EPB41L4A, USP7, C5AR2, LBX1, UCP1, RAP1A, CASD1, THUMPD1, PLEKHO1, QSER1, NIPBL,
RAD51B, ZXDB, POU2F1, XCL1, LMBR1L, UBE2L3, ARL15, MORC3, NOTCH1, HSP90AB1, RERE, MDM4, TCEA2, CFLAR, CYP21A2, PDE12, SNX13, ADGRF1, CDC14A, NPVF, SORCS3, CLSTN3, KERA, IGF2R, KIF24,
ZNF254, MLNR, GP5, NDUFAF7, TRPM6, DIPK1A, ZFP69B, ATXN2L, FBXO22, DENND2B, CPM, NOX3, AUP1, NCOA2, PCGF1, CACNA1C, AKAP5, DLX4, CCDC69, OR2F2, ZNF225, OR2J2, SPACA1, GRIK4, ZNF391,
KITLG, MYZAP, PTPRF, DLX6, CABP5, PAPOLB, GLRA1, TRPC3, HMHB1, NXPE4, TXK, IFNA2, SYN3, FAM90A1, MED25, GLRA3, TLN1, USP24, H2AC6, TSPAN15, ZC3H3, RB1CC1, FAM135A, OR7C1, GPC1,
STON1, CEP97, TLK2, ZNF749, CRYBA1, IFNA8, NFKBIE, ZNF250, CKB, RFPL1, TNFRSF11A, RAB2A, MED9, SEMA6C, ZNF440, IMPG1, ARID5A, TLL1, CHST10, TOPORS, CWH43, FKRP, ELMO2, TEX12, ANXA11,
ZNF668, ADRA1B, TLX3, PURG, ZNF37A, AANAT, SLC27A3, SSX1, KLF8, P2RY10, BLCAP, TUT4, ZNF780B, DSE, SPRYD7, FAM117A, KCNH6, DCC, ZBTB39, TIMM22, HOXD11, ZFP2, ZBTB7C, MMP7, SOCS2,
GPATCH2L, VPS39, HNRNPH3, FGF12, SPOCK2, DLX5, HOXD13, MSH4, MTMR1, AMBRA1, C6orf89, TIGD6, SLITRK2, STAT5B, KCNB1, RAVER2, SUMO1, RNF11, GPR173, SSTR2, RINT1, PTGDR2, NTN3, ZNF674, NR5A1,
DNAJC28, PRMT8, ASIC2, SLC11A2, SCIN, TUSC3, MMAB, BMP3, ALKBH4, H2BC12, IL18RAP, TNFRSF10D, IKZF2, VPS50, PLA2G2F, PPP1R12B, TAPBP, DDX47, BTC, KNL1, PPARA, PI4K2A, DGKE, RIPK1, IL1B,
WDR48, SPATS2, GLG1, CA4, GAL3ST4, RLN1, SLC15A3, MAPKBP1, COBLL1, OR2J3, CAMK2N1, SCN11A, RAD21L1, ZNF585B, KLRB1, RIT2, SLC28A3, TRIM11, PDHX, TACR1, CBX8, GRIK1, IFNA6, IL4, PDE6C,
KLRG1, MTMR14, GH2, TBX5, DRC8, ATP6V1H, SCARF1, ATP6V1D, SPO11, RAG2, ZIC4, ITGB1, PPP4R3B, PITPNM3, GABPA, SPICE1, CFAP43, RAD21, CNGA1, PLEKHA2, SRCAP, HSF1, CFAP68, FOXE3, SPI1,
SMARCD2, HOXB2, ADAMTS20, APOBR, CNOT8, RAB30, GORASP2, IL10RA, PYGO1, BMPR2, AHDC1, CRYGB, OR11A1, MTMR12, PCDHGA11, SARAF, HAPSTR1, ERP44, CSF1R, EXPH5, TYW1, FOXD3, PRKX, NRXN1, YIPF3,
DMPK, YME1L1, ZNF407, UBXN7, NPHP1, H4C7, LITAF, DCTN4, YIF1B, CRX, CD226, MMP26, ZNF345, MPPED2, HCRTR1, LMAN1L, ZBTB33, LCOR, FBXO3, IL26, CYP11B1, DENND1B, FLT1, WNT7B, SLC5A4,
SMURF1, ZKSCAN4, CCT8L2, NKX3-2, TAS2R16, CBLN1, NGFR, RGPD1, MAML1, SLC2A11, SLC6A3, ZNF493, PRDM9, FUT1, STMN3, TRPC5, MAPRE2, ZNF549, ZNF234, ELK4, S1PR5, IMPG2, GABRA3, FBXO31, DBF4B,
AP3B2, GCM2, SPOCK3, ELOVL4, FAM168A, RGS20, USP53, RAB40A, PTTG1IP, CLPX, FZD2, IFT54, MCF2L2, COQ8A, EFNB1, NR2C2, CIAO3, TMEM50A, MKRN3, RBM10, BBC3, ZNF157, PPP1R14D, R3HCC1L, TMEM127,
CYTH3, AKAP6, CTAGE1, GMEB2, AMPD1, ZNF682, RXFP3, GPR87, IFNA1, CCNK, GRB14, PRUNE1, RNF19A, ZNF75D, THNSL1, ZNF80, CPLX3, OR2B2, HRK, GLUL, DUSP21, FBRS, CCDC71, TAS2R10, PIK3CG,
LAMB4, PRND, NEUROG3, PROZ, CAB39, XCR1, GALNT12, MED6, FOXL1, KIF2A, CHRNB4, MAGI2, SCTR, FRMPD4, DRD1, OR3A2, CDH20, PHAF1, MBTPS1, SRGAP2, DLG5, KRTAP9-9, CLDN14, GPR25, CD200R1,
PTPN21, OMP, PCBD1, AFAP1, RGPD2, WBP11, CPLX2, UQCRC2, MAP3K14, OR2B6, OPN1SW, AGBL3, RCVRN, PLA2G4A, NDUFAF5, IFNA16, RNF103-CHMP3, MYBL1, TNFSF15, ZNF471, MFSD6, SCRN3, TUFT1, SLC29A3, ACTL8,
TBR1, IFNA5, IL9, USP6NL, TXNL4B, BIRC3, PRR15L, TNFRSF9, ATXN3L, GCNT4, MTMR7, C1QL1, LRFN3, TAS2R9, WRN, ATF7, KTN1, SNRK, SLC2A4, LMOD1, EXT1, PGCKA1, KCNK3, ENTREP2, PELP1,
H2BC3, CDH8, SERGEF, SGCB, KCNK13, NVL, ALOX12, STEEP1, FOXO3, EPHB1, SIRT3, CELF3, MC3R, TRIM49D2, ZCCHC14, MYF5, TGFB1, IST1, SLC8A1, CYTIP, CYLD, SEC14L4, AP1G1, OR7A10, TAF1,
GP6, ZNF224, PDGFD, RALB, FNBP1, FEZF2, PDE5A, FASN, CHAC1, PHF14, HIVEP1, PRKG1, ZBTB3, TMEM212, NKAIN1, TIGAR, AREL1, CCDC121, DRD3, NRIP3, CLCN4, HOXD10, RALGDS, MLF2, CASP7,
SLC25A30, UBE2O, UBE2G1, SERPINH1, QRICH1, NPBWR2, PRLH, YARS2, EPB41, PPARGC1B, MMP25, OR2W1, GNAI3, TXLNG, ANKH, DGKB, C1QA, BSN, HSPB3, ADGRD2, DCUN1D2, DNAJA2, IFT22, OR3A1, SETD1A,
LINS1, SPTLC2, CRELD1, ZNF771, ZNF81, RTN1, CCDC186, HSD17B6, FAM110B, SLIT2, HIC1, ZFYVE9, ABI1, ITGA8, NRBP1, TAF7L, CLDN8, MARCHF8, ARRB2, NEUROD1, MAP3K13, PPEF2, GOLGA6B, ERV3-1-ZNF117, GNLY,
SIM1, CCT8, PSG2, ZNF696, TACSTD2, CITED1, PPP1R3C, MYH15, FPR3, FOXC2, SUN1, MMP23B, PAX9, DHX35, FGF8, BCL7B, ANKRD44, BHMT2, GPR63, CNTLN, ANKS1B, AKAP9, EPHA5, CDK17, ZNF350,
ERC1, HUNK, LRP12, ACE, NALF1, SOX1, CTSD, CD7, MOB3B, KLF13, PLEKHA1, ERCC3, DIAPH3, MUC4, THAP9, ADCYAP1R1, PPIAL4H, OSBPL2, CNTNAP3B, SEMA3D, MXI1, FUT9, SENP7, LRRC19, CNGB1,
TEP1, POU4F3, ATXN7, UGDH, SLC35A1, OSBPL9, PTDSS2, COL17A1, FDX1, RALYL, ACTR8, ASMT, GSC2, VPS53, CAB39L, LRP5, HLX, PRKD2, SAP30BP, ADRA1A, TBX21, SMPDL3B, ASIC3, ALOX5AP, HRH4,
ZSCAN12, RBM48, IGFALS, ALAS1, NSDHL, SACK1E, MBOAT7, PCDHGA9, ENTPD5, JCAD, VGLL1, GTPBP10, KCNV2, FGF22, PLGLB2, MGAT4C, PEX5L, CNKSR2, CCL2, SLC39A7, ZSCAN9, KRTAP1-3, TBC1D17, SH2B3, MTNAP1,
IKZF5, EPHA3, AVPR1A, SRSF5, RIC3, HS3ST3B1, PRDM8, COL8A2, ZNF287, ATP1B2, GRM8, SNTG2, TAS2R13, MNS1, TRANK1, NDST1, CRKL, LIN9, NEUROG2, MAGEB3, MAPK4, ZBTB10, HDAC2, CASP10, MROH9,
GIPR, POMC, IL18R1, INSL6, SMAD4, GPR161, LIMS2, DCAF6, PRKAG2, NKX2-5, ANP32D, CALCOCO1, DCAF16, STXBP6, RTF1, HPRT1, ELOA2, SP100, BGLAP, RCAN3, LTB, CALCR, OR12D2, EMC3, GFI1B,
ZNF221, PAPOLG, TULP1, PTK2B, DEGS1, LGALS12, TMEM132A, NLGN4Y, EDN3, RFX3, TBX4, SALL1, ASTN1, FRAS1, KCNA2, GAL3ST1, VCPIP1, CAVIN1, HTR2C, SLC30A4, ADAMTS8, LMAN2, FGD6, ZNF44, REL

Decreased expression (566):
IARS2 GALE GDF15 TIMM9 MRPS16 ST6GALNAC2 STUB1 CDK4 PYCR1 MRPL12 ETFB SCAND1 DUSP6 CDC20 PCK2 PPP2R3C SLC5A6 PSMG1 CNDP2 TCFL5 TCTN1 UBE3C IER3 MYC C2CD5
ASCC3 CETN3 ARFIP2 POLR2I STAMBP PSRC1 AMDHD2 RUVBL1 CCNA2 PLS1 PAFAH1B3 ARID5B SKIC2 SUV39H1 DPH2 ZDHHC6 CHMP6 ABCB6 TSPAN4 ADO KIF14 INTS3 PREB TUBB6 CHMP4B
RXYLT1 HEATR1 DSG2 NENF GNPDA1 TRIB1 DDB2 PLEKHJ1 ITGAE FAM216A ANKRD10 HMGA2 SRMS NLRP2B IFRD2 ZNF586 POLE2 FPGS ASF1B TXLNA NDUFAF3 NIPSNAP1 MYBL2 AGL MELK
RPP38 DECR1 NFKBIA POLD4 MAP7 S100A13 WSB2 ZW10 MAPK13 ENDOG PCYT2 RPIA FOSL1 IPO4 LSM6 STK25 PEX10 CDK1 ZNF593 ACY1 PMS1 ALG6 RFC5 CENPX CENPS-CORT
RAP1GAP UROS POLR3K WASHC3 KEAP1 ACOD1 TMEM147 CEBPA HADH FIBP TIMM10 DHX29 ELAC2 FARSA IDE LOC124907782 TFB1M ICAM1 ASPM RMI1 TLCD3A GMPPB NUTF2 FABP5 LAGE3
TCERG1 MUS81 ATP5MC1 UBE2A TSNAX CPNE3 OXLD1 POLA2 PEPD KHDC4 MRPS33 POP5 AZGP1 SERPINE1 GEMIN2 DUS1L CDKN3 ZDHHC24 AKAP8 NCAPG2 AKAP11 SLC25A11 PPCS CCDC86 VMP1
ENOPH1 TIMM8B GFUS RRP9 NFIL3 MAD2L1 STT3A MTCH2 DHRS4 TIPIN AGMAT HSD17B8 SLC2A6 GAA BAZ1A EEF2KMT CDKN1B EMC9 RIOX2 CBR1 UGT2B28 MSRB1 ENOSF1 IFT88 GTPBP3
COQ4 CCDC90B EXOSC9 RPP25 PAM16 ZNF83 GEMIN6 POLG2 DAPL1 PUS1 SLC25A10 POLR2G MSH5 DTYMK MINDY1 STX10 CCNB2 THTPA SCCPDH GSTM2 AIMP2 PGLS SLC35B1 EEF1E1 ZBTB35
AKR7A2 PMVK CASP8AP2 TMEM134 DCK ABLIM1 CENPE SEH1L EXOSC8 GPX4 ASPSCR1 PPP1R14B MYCBP ENTPD3 CRYL1 ORMDL2 VARS1 GSTM3 WDR43 CHST2 NUP43 RBBP4 DDTL CDK2 PPARG
UQCRQ STOML1 CDC25B ICAM2 RWDD2B PIGF ARB2A FKBP3 MTG1 ACADM EIF4EBP3 CCP110 DNAJA3 SRRD ZNF302 MYLK OIP5 RSU1 TFDP1 NR2F6 ASL PRMT3 NPLOC4 CASP3 TRAPPC8
CENPM S100PBP ABCE1 SLF2 GLOD4 RBP1 NTS SNF8 MTERF3 RFC4 TOP2A PGAM4 SUZ12 NDUFB1 NELFE AP1AR ARHGAP1 CYB5R1 PXMP2 GSTM5 AURKB CAPN3 AARS1 ARL6IP4 SLC50A1
PIPOX TTC27 SLC16A6 OCEL1 MPHOSPH6 NDUFC1 TMCO6 ANAPC10 DHRS2 DXO EBNA1BP2 POLI BIRC5 TRIM27 CBR4 WDR12 ATXN2 SNX17 ARL4A TRAPPC12 ENTR1 ZWILCH LIF PAQR4 GLRX
RBFA KCNE4 GPAA1 SPRY4 SOX9 S100A6 NLE1 TRIP13 PGPEP1 MST1R NOC3L MRPL57 SNCA MAT2A FANCI SPRY2 NOP14 EPRS1 ITPRID2 GCDH FMO1 CEP170 TDP1 SLC2A8 TUBG1
RPA3 POLA1 SAP30 SNRNP25 PEBP1 NDUFA7 LCMT2 NINJ2 CYBA POLK CAPRIN2 STAP2 C5 TAF9 FOS LMCD1 DCXR CLDN15 MARCKSL1 CDC6 COA3 GTF2H5 NADK ZNHIT3 CUTC
MEA1 INTS6 OXA1L CD320 RNASEH2A LSM4 ATIC NOLC1 LYPLA2 NUP85 PYGL CFP SMAD2 GSTZ1 COA4 DPM2 SPG11 CPSF4 PPA2 NQO2 LAMTOR2 CEP192 ANXA5 SPOUT1 SKIC8
PHIP CCDC92 MYL5 ADSS2 SDR39U1 MCTS1 ANK3 ICAM3 AGR2 PPP3CB AGAP4 MRPS7 POLE ABHD14A PYROXD1 BLTP2 PECR GIN1 MPV17 SNRNP40 ERCC1 ITPA RRP12 NUP88 DHFR
CD40LG KRT10 SPTSSA ZPR1 WDR77 NDN APEH SQSTM1 ATAD3A MLST8 CCL21 PDCD5 UCHL5 POLR2L PPIP5K2 FAM174C NEDD4 NHP2 KYAT1 NDUFA3 MTO1 CARD8 SLIRP MRPL34 HLA-DMA
NQO1 RGS2 DDX46 RPS6KC1 CSTF3 TRMT13 MANSC1 TCEAL4 MGST2 MRPL19 COQ6 DNPH1 LSM5 SRPRB ZWINT CEMIP2 HACD1 CHEK1 METTL1 CEP55 LONP2 AFG3L2 TINF2 ZBED5 MID1IP1
APLNR LYSET PLAAT3 APPBP2 VPS35 NEK4 ATRAID NDUFAF1 JADE1 GTF2H1 HNRNPL SLC22A3 ALG5 CTDSP1 GPS1 COMMD8 RABGGTA TOMM6 B3GAT3 BCCIP INPP1 PFAS PLPP2 HGH1 IBTK
GSTK1 GALK1 ATP5PD SERPINB1 GYG1 WDR7 TEX30 RITA1 SLC39A4 MACROD1 ZNF692 AZIN2 SNAPC1 KANSL1 FN3KRP REXO5 PHYH TRIOBP GADD45GIP1 DENND4B SOAT2 AQP5 KLF4 MEN1 RAP1GDS1
LOC112694756 RELB AGA TCTN2 DUSP3 MAPK6 GTF3A CLPP PROX1 CERS1 MDN1 ETV4 MRPL3 ANKRA2 TPK1 PTER POLR2H NME3 SPINK2 EIF5AL1 SLC20A1 TARBP1 ACYP1 PSENEN GPATCH2
CXCL12 ACOT13 MCM10 TRPC4AP HAX1 TMEM106B NEDD8 IMPDH2 BATF TESC LOC128966622 TENT5A OSGEP HLA-DRB4 APOLD1 LBHD1 UAP1L1 NIT2 FAAP100 BCS1L CDCA8 TRMT1L RET CH25H RNF126
ASAH1 TP53RK RMDN1 GNG5 FBXL4 CRAT TBC1D5 PPY NUDT6 COX17 CDCA3 NSMCE4A SEPHS1 EIF2B4 KHDRBS3 TAF1A
